Organism: Rattus norvegicus
Source: Enrichr library TG GATES 2020
Set type: genes differentially expressed in rat or human cells and tissues after a compound
Resource: https://toxico.nibiohn.go.jp/english/

Genes (45):
- Ablim3 (actin binding LIM protein family, member 3)
- Arhgap6 (Rho GTPase activating protein 6)
- Asns (asparagine synthetase (glutamine-hydrolyzing))
- Cdkn2aip (CDKN2A interacting protein)
- Chd7 (chromodomain helicase DNA binding protein 7)
- Cxcl9 (C-X-C motif chemokine ligand 9)
- Dact2 (dishevelled-binding antagonist of beta-catenin 2)
- Dusp5 (dual specificity phosphatase 5)
- Eif1a (eukaryotic translation initiation factor 1A)
- Eif3a (eukaryotic translation initiation factor 3, subunit A)
- Fan1 (FANCD2 and FANCI associated nuclease 1)
- Fkbp5 (FKBP prolyl isomerase 5)
- Gadl1 (glutamate decarboxylase-like 1)
- Gbgt1 (globoside alpha-1,3-N-acetylgalactosaminyltransferase 1 (FORS blood group))
- Gpx2 (glutathione peroxidase 2)
- Hamp (hepcidin antimicrobial peptide)
- Ifit3 (interferon-induced protein with tetratricopeptide repeats 3)
- Ip6k2 (inositol hexakisphosphate kinase 2)
- Irf7 (interferon regulatory factor 7)
- Isg15 (ISG15 ubiquitin-like modifier)
- Jchain (joining chain of multimeric IgA and IgM)
- Kin (Kin17 DNA and RNA binding protein)
- Klf11 (KLF transcription factor 11)
- Knstrn (kinetochore-localized astrin/SPAG5 binding protein)
- LOC100911030
- Mal2 (mal, T-cell differentiation protein 2)
- Me1 (malic enzyme 1)
- Mx1 (MX dynamin like GTPase 1)
- Net1 (neuroepithelial cell transforming 1)
- Oas1a (2'-5' oligoadenylate synthetase 1A)
- Proser2 (proline and serine rich 2)
- R3hdm2 (R3H domain containing 2)
- Rad51b (RAD51 paralog B)
- Rbms1 (RNA binding motif, single stranded interacting protein 1)
- Rec114 (REC114 meiotic recombination protein)
- Rtn4ip1 (reticulon 4 interacting protein 1)
- Selenow (selenoprotein W)
- Slc10a2 (solute carrier family 10 member 2)
- Stk17b (serine/threonine kinase 17b)
- Tagln (transgelin)
- Tiparp (TCDD-inducible poly(ADP-ribose) polymerase)
- Tle1 (TLE family member 1, transcriptional corepressor)
- Tmem184c (transmembrane protein 184C)
- Tpm2 (tropomyosin 2)
- Usf3 (upstream transcription factor family member 3)

Gene set: 24hr penicillamine
